Set: MKNK1 knockdown 96h HA1E
Species: Homo sapiens
Database: Enrichr library L1000 Kinase and GPCR Perturbations
Set type: genes differentially expressed after knockdown, knockout, mutation or overexpression of the named gene
Resource: https://clue.io/

Up-regulated or higher (300):
WNT1, HOOK2, ZNF132, HTR7, CYP2A7P1, MYF5, HTR5A, NOC4L, RPS6, DUSP14, RBPJ, SEPHS1, VPS13A, EPS15L1, CYLC1, SLC4A7, HERC2P3, HEATR6, PRUNE1, TTLL5, INAVA, HTR3B, GPR75, PTGFR, BCOR,
RNF8, ABT1, DAPP1, ZNF175, SF3A3, MRPL35, OR10H3, USP27X, APPL1, PPP4R2, PRB1, ACBD4, EIF3M, MRPL39, HRC, PRSS21, SYNPO2L, ANGPT2, MRNIP, H2BC6, B4GALT3, OSBPL2, ABCA11P, GPR50, CDH18,
ADRA1D, MBTD1, TACR1, SNX5, WDR70, GAPDHS, APIP, TAS2R13, UGDH, ADCY2, TNFRSF10D, SEC14L3, TUSC2, SRRM2, BAMBI, ARMH3, ZNF562, POM121, DRD3, CBFA2T3, MGAT5, ZNF136, GML, ZNF778, ZNF468,
ZRSR2, GAD2, EIF3D, BTG4, TTC12, GCM1, EDDM3B, ZBTB43, NPRL2, DNASE1L1, PSMC1, MEAF6, FBXW4, ADAMTSL4, ADAT1, DBT, C13ORF41, CYLC2, KATNIP, CFAP46, SNX2, BPTF, PDK3, KLHL24, TRPM6,
OCM2, POLR1B, RALGDS, FBXL18, ELP6, ASCL3, TRAF1, NKX2-5, GTF2E2, TTTY2, KHDRBS2, COL6A1, SPRYD7, SELL, PCDH12, GNAO1, NCK2, CANT1, GTF2F1, LSM12, HHLA2, TJP3, LARGE1, ENTR1, ZC3H7A,
LOC100130331, NOD1, ABCC9, TSEN2, SLC16A8, OPRM1, DNAJC17, FGF22, PTGS1, NR5A1, LRRC1, TF, SAFB, IL19, TMEM214, SMAD4, DRC4, KXD1, INTS9, ECEL1, MAU2, ATG4B, ASAH1, DCSTAMP, SLC1A7,
PRAMEF12, BARD1, MRPL58, NFAT5, CACNG5, KIAA0087, SMAD9, ZNF35, SEMA3D, RAB40A, PTTG3P, ENTPD3, ZNF211, FGFR2, RAB33A, TAOK1, ZFPL1, FOXO4, TRPV4, DNTTIP2, ZNF480, OR7E14P, CDON, ANKRD53, FBXO40,
CXCL3, FUT4, MIP, CCDC69, GZMM, MYO5A, LGR4, CACNB2, KLHL27, DESI2, MTMR8, OGA, PPP2R1A, HADH, MRPL28, TSPAN8, SIM2, URB1, CYP2U1, SMCP, KCNQ3, DOHH, TMED3, IL36R, CSTA,
TBL1XR1, LOC92249, PLSCR2, ABHD5, NQO2, GPR176, GUF1, COQ4, DAO, GUCY1B2, GNB5, MMP13, IPO5, SCN4A, GRHL2, TEP1, VANGL1, SRRT, ARIH2, BMP3, CDKL3, TNFSF15, TSBP1, ACSF2, DCK,
UBIAD1, AMD1, RAD54L, MBP, RNF208, TMEM126B, B9D1, LY6G6E, GBX2, KCNK2, WWC3, LOC729164, APOC1, ZNF235, OR2W1, HNF1B, ST8SIA2, RECQL5, NPY2R, NUDT7, RTL10, RS1, OR2H2, RFC5, WDR19,
PKD1, CRCP, PSME4, CDA, ME2, LMAN2, NHLRC2, PHLPP2, DCAF4, IL1RAPL2, RSL1D1, PARD6A, ZC2HC1C, UNC45A, RBMXL2, RPL7, SUGP2, NOL7, KLRA1P, AMBN, SSTR1, CPSF4, ZNF224, ASIC3, FHL5,
KIAA0509, ZNF79, PATJ, ABCC8, HSP90B1, VSIG4, PISD, HOXA3, TTC39A, THPO, ZNF415, TMEM53, RSPH14, NCKAP1, FLT1, ANKRD7, PPP4R4, LOC257152, CCL20, RASSF4, LRRC75B, CC2D1A, SLC9A2, EPHA1, CHRM5

Down-regulated or lower (300):
MRPL52 PFKFB4 PDLIM7 OAZ3 ACR PPME1 SNX15 SDC1 RNF144A KIR2DL1 ADM CRYBB2 TLK1 PRR34 MICU1 CCDC9 IL21R TBL1Y RABGGTB CLDN9 SETD2 HOXA7 GDF11 DNAAF8 CEP162
FGF17 PARVB ACTG2 COL3A1 GCDH GPR161 ANP32CP PRR13 MPI SUGP1 GPATCH1 TUBA4A CHRNA6 SHC1 NKX2-8 LASP1 DOK2 MNMIP1 MGLL DAZAP1 DEPDC5 GCGR DIS3 ACE DPY19L4
CAMTA2 BDH1 FOSL2 LINC00574 SLC10A1 ADI1 SUPT6H MFAP3 AMN AVPR1B BUB1 R3HDM4 H2AX C11orf24 SYNJ1 DNM1 GRM4 ESRRA PCBP4 STAT5B SRD5A1 TTPA CDKN2B KIDINS220 SLC9A5
PIGP LHB CDC25B IDE DYRK1A PROC PNPLA2 POLR3D SLC25A20 AFDN-DT ADISSP SLC7A6 BCL7B CORO1B IER3 GMEB2 RRM2 SENP7 FAM8A1 BRD2 SOCS3 DENND2A CCIN FRYL KIF25
THSD7A PRKCG ADIPOQ OXCT1 ZNF324 THOC2 MTSS2 CD70 NDST1 OR12D3 MYO1F SERPINF2 CUL9 BIRC5 AREL1 GMFG KCTD2 RNPEPL1 HSPA8 LOC647070 PTCD1 WDR44 JAK3 APEX1 EXOSC9
EMCN ZNF835 OTOF SFTPA2 APOL2 TLE5 LOC440792 LRCH4 ANP32A ANXA11 EIF2B1 SLC5A4 TAPT1 RAB4A ELMO3 USP8 SETD1B APLNR SGTA RPS13 CDKN2D SH3BGR ZNF253 ANGPTL3 CNTNAP3B
XPO4 BFSP2 GPR132 SCN1B RIN1 PCBP2 NBR2 WDR43 H3C8 SMAD2 NCAPH2 ATF6B CSTPP1 NENF RPL19 NTN3 CYP2A13 PHLDB1 SLC38A1 MSH3 PANK4 IGFBP7 GFRA2 SLC35E2B CRYGC
LBR ATAD3A DGKD PCDHA9 CPE MTNR1B VEGFD OSGIN1 TP53I3 GLYR1 ROBO4 DR1 ZFAND3 PTPRH C1QL1 CDK17 APC2 ZFHX2 ABCB11 COTL1 SEZ6L CDC42EP2 RPL4 ZBTB7A RFTN1
CSNK1G2 POU3F2 ANKRD1 SCGB1D2 STMN1 GDAP1L1 ASB1 OBSCN FZR1 KMT2D HLA-DRB6 DNAH9 RHBG ZNF287 NXN PITPNA FANCA SUZ12 C6orf47 PHF20L1 ANKZF1 ABCB4 RNF2 WDR26 POLRMT
FAM110D PRMT2IP PCYT1A PEX19 EMILIN1 LRRC20 ABCC4 MKRN3 BMP1 OR10C1 CCT3 COG2 HIPK3 UBE3A NAGA FAM131B SDF4 KIF5A NUDCD3 MMP2 SMG6 CD177 DISC1 APOF TRAF3
BRS3 KLF8 CACNG1 TNFAIP2 XBP1 H3C3 UBL4A MXD1 HIC1 CKS1B YIPF1 CSNK1E U2AF2 UQCR10 HOXD9 GM2A SH2B1 LTB4R CPS1-IT1 SORBS3 MRC2 FRS3 MMP11 CYP2C8 SPN
CLASP1 ATP2B1 STK25 USP16 HAT1 LINC01711 HTR1F MAFB HNRNPU BGN PLEKHM2 GPATCH4 RTEL1 IFNA2 DBR1 MXD3 FAM168A PXN PICALM ESRRB SMG5 POLR3E DNAJC11 VSX1 RXRG
